Organism: Homo sapiens
Source: Enrichr library LINCS L1000 Chem Pert Consensus Sigs
Set type: genes differentially expressed after treatment with a drug or compound
Resource: https://maayanlab.cloud/sigcom-lincs/#/Download

Up-regulated or higher (245):
ABCD3, ABCG2, ACSL5, ACTA1, ACTA2, ADGRG2, AGT, ALDH1A1, AMIGO2, ANK2, ANOS1, ANPEP, AOC1, AOPEP, ASPN, AZIN1, BAG2, BEX1, BHLHE41, C1QBP, C1QTNF3, CA2, CADM1, CARMIL1, CCL8,
CCNA2, CCNB1, CCNE2, CCT5, CD200, CD69, CDC20, CDKN3, CEACAM1, CEACAM5, CILP, CLNS1A, COA3, COL21A1, COL6A3, COMMD10, CTSH, CXCL10, CXCL11, CXCL14, CXCL9, CYB5A, CYCS, DAPK1, DCK,
DKK1, DLC1, DMAC2L, DMD, DUSP2, EEF1E1, EGLN3, EIF1AY, ELOC, EMC2, ENPP1, ENPP2, ESRP1, FABP5, FAP, FEN1, FKBP3, FXYD3, FZD6, GATM, GBP1, GINS1, GINS2, GJA1, GMDS,
GNAI1, GRB7, GTPBP8, HAPLN1, HEY1, HMGB3, HPGD, HPRT1, ID1, IDO1, IER3IP1, IFRD2, IL18, IMP3, IPO5, ITM2A, JPT1, KDM5D, KRT19, LAMA2, LAMB1, LPAR1, LRRC15, LSM1, LYPLA1,
MARCKS, MCM2, MCM3, MCM4, MCM6, ME2, MECOM, MFAP5, MNAT1, MOXD1, MREG, MRPL13, MRPL15, MRPL16, MRPL17, MRPL3, MRPL42, MRPL57, MRPS12, MRPS16, MRPS28, MRS2, MTERF3, MTHFD1, MTUS1,
MYBPC1, MYCBP, MYL2, MYLK, MYO5C, NAT1, NCK1, NEDD4, NFKB2, NID1, NPR3, NUP85, OIP5, OLFML3, PAM, PAN2, PAPSS1, PAXIP1, PCLAF, PCNA, PDE4DIP, PEG3, PEX2, PKP2, PLEKHA5,
PLS3, PLXNA2, PNO1, PODXL, POLE2, POLR2I, POLR2K, POLR3K, POP5, POSTN, PPP1R3C, PRDX3, PRDX4, PRIM1, PRPS2, PRRX1, PSMA3, PSMD11, PSMG1, RAB1A, RAD54B, RAMP1, RAN, RANBP1, RBX1,
RCAN2, RCN2, RFC4, RFTN1, RGS1, RHEB, RPP40, RPS4Y1, RRM2, RRS1, S100P, SAMSN1, SCG5, SCGB2A1, SCP2, SDC2, SDHD, SELENOT, SERPINE2, SERPINF1, SFRP4, SIVA1, SLC16A1, SLC20A1, SLN,
SNAI2, SNRPD3, SPAG16, SPARCL1, SPINK1, SPP1, SPRED2, SPRY1, SRC, SRPX2, SRSF1, SRSF7, SSBP1, ST18, SUCLA2, SULT1C2, TEFM, TFDP1, TFEC, THBS1, TIMP3, TIPIN, TMEM14A, TMEM14B, TMEM230,
TMEM70, TNNC1, TNNT1, TNS3, TOX, TSPYL5, TTN, TWIST1, TXN, TXNDC9, TYMS, UCK2, UMPS, UPK1B, VRK2, VTI1B, WDR12, XPO1, ZNF706, ZWINT

Down-regulated or lower (240):
KLRB1, KLRK1, SORBS2, PLK1, POR, OLIG2, SQSTM1, TFPI, SLC2A10, KLHL24, TUBA4A, SLC38A1, UGCG, TIMP4, TSPYL2, NSMF, MMP7, PIEZO1, BRD4, IGFBP4, TCF25, PRKCSH, BANK1, FCN1, HECA,
FEZ1, TGFB1, CLU, ACSL1, PIK3IP1, CYP1B1, NCOA3, TDO2, CLGN, PARP8, TAF15, STAT3, LEF1, S100A9, RUNX3, SRGN, CXCL2, SERPINA3, ZNF580, TCF4, PRG2, BBX, SLC16A6, CHST15, OS9,
TECR, GRN, HHEX, BCL11A, YPEL5, ALCAM, TMEM45A, KDM5A, TNFSF10, MKNK2, CCL18, CIRBP, ANXA6, VNN2, ZNHIT1, SLC3A2, PAX5, GNG11, RNF187, TNIP1, ATP6V0C, NFIL3, GNB2, SH3BGRL, ABHD4,
CDK19, HERC5, PRDX2, HMOX1, CD55, HBB, NRXN2, IL6, FOSB, TUFT1, CLPTM1, BMP4, ZHX2, TFF1, EMP3, KLF4, HK2, LTF, SMAD3, NBPF10, PGLS, SHC1, TGM2, CXCL1, CXCL6,
FZD2, FGR, AKAP8, TTC3, SOX9, AZGP1, ZC3H12A, KIF14, FLOT2, SLPI, DEFA4, ECE1, APPBP2, KCTD13, SGK1, CLASRP, NPDC1, CSGALNACT1, OGA, INSIG1, OLFM4, VNN1, PLP2, SORBS3, POU2AF1,
TXNIP, GULP1, SFXN3, FKBP11, PRSS21, LBP, ACKR3, TAPBP, PDAP1, CD19, NOTCH2NLA, JUND, DEGS1, RND3, ARHGAP17, NT5E, PLBD1, TPP1, MCOLN1, MARK4, TCL1A, PTK2, MAFB, HMGCS1, DNMBP,
TMSB15A, CDKN1A, OLFM1, IL7R, GLA, IER3, LYPD3, GOLGA8A, COCH, ST6GALNAC2, DHTKD1, CYBA, CASP10, NMU, VTCN1, GNAS, KRT17, CD79A, CCND3, CELSR2, BMP2, EIF5A, ALDH2, PIP, CRABP1,
PC, PDE2A, TARP, ARG1, TESK1, ASNS, FUCA1, FASN, PRKRIP1, CRP, PPOX, TACSTD2, MAP1LC3B, CTSD, BASP1, SLC1A1, TRIM8, TRAF4, GPX4, LEPR, HMG20B, CHRDL1, CDK14, S100A12, PNKP,
EIF2AK1, ALOX5, RABEP2, SIDT2, TMEM158, CD37, FOXO4, LGALS1, PRKACA, PDZK1IP1, CXCL8, MAPKAPK2, JUP, LCN2, MCUB, JCHAIN, CRABP2, HTATIP2, RELB, NAMPT, PINK1, MNT, POMZP3, AHNAK, NELL2,
TRIB3, RGS2, LRRN3, CD44, NOSIP, SCGB2A2, NMT2, PDE4A, SPCS3, P3H2, GOLGA8H, ALDH8A1, SARAF, G6PD, RTN3

Gene set: Zileuton
